Gene set: AURKB knockdown 96h HA1E
Species: Homo sapiens
Database: Enrichr library L1000 Kinase and GPCR Perturbations
Set type: genes differentially expressed after knockdown, knockout, mutation or overexpression of the named gene
Resource: https://clue.io/

Up-regulated or higher (300):
MADD, DERL1, NDOR1, CASS4, MASP1, C22orf31, GTF2E2, ADRB1, DUX4L8, EDN2, ZNF804A, ATP2B3, DDAH1, TMC7, ZCCHC14, LRRC3, CEMP1, FUT6, FLJ21369, HCN2, GLP1R, CC2D1A, NECTIN1, MAPK4, RDH8,
ZNF335, CYTH1, MAST2, DDX47, CREBBP, IRS4, OR1F1, LOC441601, TMEM94, CDK5R1, KLF17P1, PAK1, SLC16A8, FAM174B, MYO9B, LPAL2, PCDHGA1, RPL39, ADCY9, GPR4, SEMA4G, POLH, CLEC16A, MGAT4B, TMEM238L,
LY6G6E, SETDB1, CACNA1B, PCNX2, POU6F1, HTR4, PDE6B, LUZP2, LRRC61, C1orf159, ZC4H2, IKZF1, TAOK2, DYRK1B, PRAMEF12, TNXB, ZBTB7C, MYT1, PLCH2, DOCK9, YWHAH-AS1, TAS2R3, STAT2, MYH15, HOXC11,
AAK1, ACVR1B, ADAMTS7, CFAP74, RAD54L, SSX5, IBA57, MAPK8IP3, DCAF4, KLHL35, OTOF, TNS4, MOGAT2, DTX2, MAP4K5, CAPN10, RUNX2, CEP164, LCT, TUBGCP2, CHRNA6, MRTFA, CACNA1I, OTUD7B, ZC3H7B,
PACC1, KCNK13, FAM90A1, PAK5, MACO1, FKBPL, NEURL1, PPARD, TPT1P8, GSN-AS1, HCG9, MKRN7P, MAFB, MGAT3, NEUROD4, OR2F1, CACNG5, CCDC57, BTBD7, PRRG3, NAT8B, TFDP3, CDHR5, AFF2, NEU2,
ANGPT4, RPS23, GATA2, OR1D2, AKAP5, ULK4, DOCK5, NKRF, FAS, NPHP4, FGF16, DOCK10, MAGEB1, IFNA6, ESRRB, AZGP1P1, PHOX2A, PSMD5, BRF1, AMBRA1, LAMA3, NTN1, SZT2, SSX3, SLC1A4,
NIPAL3, PPFIBP1, TTC22, VAV3, DTX3, ZNF821, TMEM63A, ECEL1, PHLDB1, PIAS4, MAP7, C2CD2L, GON4L, MEGF6, PHF3, HTR7, TACR1, TEX13B, ZNF419, CIRSR, WIF1, NCOR1, CBARP, CLEC4M, BCL9,
MC3R, ANKRD26, BTN2A3P, IFNA21, FAF2, PXDN, FLJ11710, AGAP2, SLC5A5, FFAR3, KIR2DL4, ART1, KIF17, UNC5C, MTHFR, FTH1P5, REPS1, HRH2, CXXC1, SMR3A, KCND1, SPPL2B, TBX6, TRPC7, CYP2R1,
AVPR1A, DGCR5, MKRN3, LOC100131532, APC2, FGF8, CDKN2A-AS1, IGHG1, PTCH2, ADPRH, THAP3, ERC2-IT1, PPP1R3D, TRIM62, PRICKLE3, KCNH4, CEND1, ZBTB7B, TBX1, PCDHA10, SLC24A2, SRRM1, AGRN, RAB3GAP2, HECTD3,
ADARB2, CRYBG2, CHRND, COQ8B, CROCC, KDM5A, BAZ2A, MED14, LOC100131510, UGT2B15, IKBKE, AMHR2, WSCD2, PRUNE1, GAPDH, ST8SIA5, MGAT5, ZBTB17, AFF3, NCR1, MAMLD1, TCP10L3, OR1F2P, ATP10A, ZZEF1,
ANKH, TLR4, ERBB3, GNPTAB, THRA, LOXL2, GPATCH1, RGR, TICAM1, YME1L1, LYPLA2, NHERF2, EFCC1, CAMSAP1, TNK1, SLC12A4, RGS12, MSH3, SLC26A1, EFR3A, TAPT1, MMP1, RAI1, WFS1, WDR25,
H4C7, FNDC11, CCDC25, INO80D, TRPC2, CHRNA2, APBA2, ESR1, BAHD1, BRD7P3, DUSP21, UNC45A, VCPIP1, PRDM9, INSRR, GTPBP1, RPL37, DMWD, CEBPA, VWA7, HNF4G, TRAIP, SH2D3C, PDE11A, PPIA

Down-regulated or lower (300):
ACADVL, H4C6, CCAR2, ERCC8, PUF60, CEP152, ABCD2, ANAPC13, MACF1, CDKN2D, PHF2, NMT1, HOXA2, HJURP, TCL6, CYCS, RNF32, CGGBP1, RORB, PADI4, CCN1, ZDHHC6, LOC100131298, NDUFAF5, ARL4D,
SLC6A2, RHEB, LDHAL6B, RARS2, UBL5, SLC25A31, DCC, MRPS18A, CRYBA1, BUB1, RAB7A, IGFBP7, ZIC4, RFC4, TMEM80, TADA2A, AP4E1, FKBP6, TMA16, TRAPPC2L, RPAIN, TEX12, C10orf88, NUP88, SUPT7L,
USH2A, KHK, TRPC3, RFTN1, PAK2, CRYBB2P1, RBM48, DNM1L, NUDT21, GCM1, ADCYAP1R1, CDC25C, EFCAB6, MED27, SCN8A, MTNAP1, PRPS1L1, GTF2A2, PAX3, FCGR1A, LINC00474, TOP3A, GSG1, MCM2, ATF7,
USP39, CDK13, ANKRD34C, PRKAA2, PRO2012, TIMM8A, LAMA2, HCRT, CCT5, MYCT1, EXOSC2, DPY19L1P1, N4BP2L2-IT2, NUP188, RABEPK, RPH3A, RPS14, NCF4, CYP19A1, GTF3C3, PAPOLA, MMP27, RND3, DNASE1, SENP5,
HNRNPH3, PSMC1, MAGOH2P, VPS33A, ITGB1BP1, EPB41, PHF8, CCKAR, ZFY, ITGAE, RFXAP, THAP9, SSTR2, ARMC8, DIAPH3, RAI14, FOXN2, METTL5, SLC11A1, GUCY2D, CUTC, KDM4D, FAM186A, CCDC134, KIAA0087,
NOL10, AAAS, PLEKHO2, LOC100127886, ARHGAP11A, ZNF771, KIAA1661, LINC01558, ZNF35, B4GALNT1, ELP5, OR52A1, GFM1, LINS1, DCAF17, GJA4, F10, F2RL3, STAMBPL1, IL9, LINC00837, CNTLN, INSL6, MORC1, EMC1,
FAM204A, ZSWIM1, SDHA, BCCIP, TIMM17A, HMGB3P1, ZNF205-AS1, TBX4, CYLC1, SLCO1A2, INPP5B, PCDHA2, LHX5, CDK20, PNN, CINP, DMC1, MRPS14, PLEKHA5, BLTP3B, OTULINL, CHRNB4, LRRC37BP1, HMCES, CDH20,
SUZ12, CCL13, JPH2, MTERF4, KRT33B, PTENP1, EDRF1, LMAN2L, IKZF2, ERP44, CCDC144A, PPEF2, PRY, ATXN3, HOXA4, TBC1D8, FOXD2, ETV2, SLC39A9, ZNF177, H2AC15, MAPK11, DMRT1, IFNA7, SBSPON,
PTCH1, SCIN, CNTN5, ARMC9, NCBP1, PFN1, CNR1, INVS, SLC4A1AP, COL19A1, BPESC1, KIF15, TOMM40, NUDT13, PLGRKT, ANKRD7, USP53, CCDC82, OSGIN2, MMP25, GPR50, OR7E24, FH, MMP26, NPAS3,
RPGRIP1, CYLC2, PPIEL, LOC100128640, PEX12, LOC390940, RAD51AP1, SPATA1, SIVA1, SCAND2P, TMOD2, PIGF, AKIRIN2-AS1, SARDH, NDUFA7, PRELID3A, PKD2L2, ZKSCAN8, SPC25, CRYGB, DRD4, SMIM14, SLC6A5, FOLR3, TTC21B,
OPA1, E2F5, HNRNPA3P1, OCLM, POGLUT1, SCN11A, ZNF550, ICE2, SRGAP2, HUWE1, CCDC85B, TRGV5, DDX28, THTPA, LATS1, SRPX2, TRPM3, ERG, FRAS1, FSCN2, PPP4R2, PPCDC, ZNF221, AURKB, ZNF287,
SLC12A3, ID2B, MAPKAP1, FES, B3GALT1, GDF11, CCL16, MAP2K5, CHRNB3, RRP8, SRSF7, PSG1, CTAGE1, NRF1, ZNF286A, CSNK1A1, ATP6V0A2, ZCCHC4, CNTNAP3B, CT62, GUCA1B, WNT16, PDE6H, SOX15, H4C13
